Organism: Homo sapiens
Source: DSigDB
Evidence: expression signature from Connectivity Map microarrays

Down in HL60 cells (6):
SIX3 POLH LINC00273 ABO EGR1 SLC11A1

Up in HL60 cells (3):
- GCLM (glutamate-cysteine ligase modifier subunit)
- HMOX1 (heme oxygenase 1)
- NCALD (neurocalcin delta)

Down in MCF7 cells (2):
ALAS1, TFRC

Up in MCF7 cells (1):
HMOX1

Compound: halofantrine
